Organism: Homo sapiens
Source: CM4AI KOLF21J CRISPRi Gene Perturbation Atlas, Harmonizome

Up-regulated genes (235):
ZNF257, PITX3, LRRC74B, C19orf67, SP6, CNTN6, TMEM200A, CD3E, SLC52A1, PHF24, C16orf78, AMER2, ARG1, PTH, IL6, TEKTIP1, RDH14, ATOH1, EVPLL, FMOD, ABCA6, CLRN1, ZNF831, TMPRSS6, GJB4,
MUC1, SLC34A3, HHEX, DBX2, CDHR5, TLK2, NETO1, PCDHAC1, TAL2, CYP4A11, NLRP10, PNLDC1, SLC7A9, COPS3, CNTF, MIDEAS, CATSPERZ, ZNF429, NOTCH2NLR, CABP7, DLX2, CYSLTR1, PTGFR, FGF7, PTH1R,
TEX12, ISM2, MPIG6B, KLHL33, KLK7, GCGR, CNGB3, EPS8L2, EEF2KMT, PTP4A1, PIH1D2, KIAA1755, FNDC3A, AKR1C2, SULT1C3, AKAIN1, NAT16, MPL, VCAM1, SIGLEC16, GFI1, NT5C1B, OLFML1, CELA3B, SLC6A2,
SERPINE1, PPEF2, PTGIR, SLCO1B3, GPR132, KLB, GLB1L, DUSP29, IFIT1B, ADAMTS3, ACER1, TLE6, TRIM31, LTBP2, RALYL, TARBP2, CFAP107, ASTL, P2RY13, SPDYE16, CBS, ADGRF5, SLC25A34, TAP2, PAPSS1,
UTS2, INTS10, PRSS55, CLDN23, PLCH1, C3orf22, CCDC78, KLLN, ACY3, MYL4, CRB1, CACNA1S, PEAR1, NME5, CCDC121, OPA1, NAPSA, ZNF878, DEPP1, DRD2, GUCY2D, MEFV, TGM3, CRYBB1, ODF1,
KRT80, CCER2, SIAH3, HES4, CLCNKB, OR2A25, LRRC56, ZNF467, SLC45A2, PATE4, SLC37A2, RELN, RTL9, BHLHA9, PCDHGA9, PWP1, TAS1R1, ACSS2, MOV10L1, MRPL19, CNGB1, TSPAN32, TNFRSF18, DYNC1H1, PEX11G,
HSD17B12, PABPC5, INTS6, PPP1R7, TPRX2, FOXA2, CLCA1, C2CD4A, THSD1, ELOVL5, AMIGO1, DIPK1C, WNT3A, CHRNA10, TRPV3, SQOR, SRGN, STX11, HTR3B, FOSB, FRMPD1, MEPE, GPR180, SLC30A2, DNAH10,
CPNE4, BCL2L15, SLC35G5, OR2A1, RGPD3, MUC16, UBQLN2, VSTM1, NCAM1, CRACDL, KIF12, LY6H, SLFN12L, OTOP2, IL2RA, KCNA6, SLC5A8, KCNJ1, STPG3, STING1, PAX9, DPRX, CFAP45, LTB4R2, GATA6,
C6orf58, CLEC18B, OAS3, ALAS2, TCF7L1, SLC39A4, SIGLEC15, POFUT3, APOBEC3A, CLEC6A, UGT2A1, MYO1G, PASD1, PLPP4, GPD1, TEX52, SURF4, C10orf105, LMNTD1, PADI6, MSANTD5, TRPV5, C17orf78, OCM, WFDC6,
SPAM1, CCR4, KRT81, GATA5, CHRD, DAO, PKD2L1, INHBC, PIK3R6, TM4SF20

Silenced gene: ERV3-1
